TARS3
Homo sapiens, Harmonizome dataset CM4AI KOLF21J CRISPRi Gene Perturbation Atlas

threonyl-tRNA synthetase 3 (NCBI Entrez Gene Database, 123283)

Set type: gene perturbation
Association: gene-gene perturbation associations by differential expression of gene A following perturbation of gene B
Measurement: gene expression by RNA-seq

Increased expression (253):
C3orf80, LRRD1, CHRNG, ADGRE3, PCDHB4, HGF, TOMM20L, PCDHGB3, NRAP, ADTRP, DSG4, LURAP1L, CD6, TMPRSS11A, CLDN2, VIT, PTTG2, LBHD1, SYCP2, PDILT, GPR4, XPNPEP2, GPR75, TMPRSS11D, PAX5,
TLX3, ATG4D, TCEAL3, MPP4, TPPP, ITIH2, ABCA4, FAM9B, KIAA1755, CCDC83, DHRS9, MRC1, TBATA, HBZ, SSTR3, PBOV1, MYOM3, UNC45B, PCDH8, USP50, SLC28A2, TRIM42, OC90, GNRHR, GRM6,
NR1I2, CIROZ, LORICRIN, DEPP1, PMIS2, LOC128125816, MT3, PCDHGA9, BEND2, FMOD, CEACAM5, SMLR1, CCDC198, PLAAT2, CRACDL, EXOC1L, FAM240A, CPNE8-AS1, PRRT1B, LOC124902436, TMEM238L, PEAK3, TMEM270, TEX55, NFILZ,
IFIT1B, PROZ, GDF6, GPR85, TARM1, LRRC3C, GTSF1, SPDYC, C1QL2, KLRF1, GZMM, LRIT3, ASIC4, POP5, LTF, RAB36, SPATA25, IMPG1, SELL, ABCA9, SLC22A8, MS4A5, UGT2A1, DYNAP, HNF1A,
TMEM236, CCR10, KCNN4, CD27, CD28, SYNE3, RGS8, LCNL1, AKR1B10, KCNK4, FNDC8, GAL3ST2, VAX1, FBXO39, EDN2, NKX6-1, SMYD1, TSPAN19, GPR150, SERPINB5, LOC101929614, TMEM31, CXCR6, HOPX, VWA3B,
PCDHGA2, COX6A2, THBD, TRIM55, TRIM50, SLC6A12, P2RX2, PLA1A, CALHM2, KLK2, DMRT1, CDH17, SMIM23, NR5A1, CTAGE9, AGR2, ALOX15B, MMP3, GALNT5, STOML3, SLC36A2, CXorf58, OR51I2, IRX5, INPP5J,
CHI3L2, PTCRA, PPP1R3A, SLX1A, CCDC166, TMPRSS13, PTGIR, CLEC18B, VTCN1, ASCL2, DNAJC22, SERPINB3, TRPM5, PTGDR, OR8J1, FXYD2, DUOXA1, SLC17A6, EIF4E1B, PLGLB2, FADS6, KCNA7, PIK3C2G, GOLGA8H, NPC1L1,
ADAMTS18, TAS2R31, IGFBP5, MFSD6L, CYP2A13, TMEM191C, PLLP, RTL8A, VPS50, CLIC2, SCD5, STYXL2, SRPRA, C1orf216, BORCS8, ZNF486, ZNF155, NOAZFP, TUSC2, C2orf76, MYORG, STXBP5, AGTR1, SLC9A2, CFAP45,
SOHLH2, EXOC6B, PEX12, PRAM1, C5orf58, HEY1, TEKTIP1, RIBC1, ZNF285, RABIF, HLA-DMB, DCAF4, DENND6B, PRSS21, ANKRD13B, H3C2, SLC2A14, MARK4, MTM1, PANK4, G2E3, H2BC4, ARFGEF3, EARS2, LMAN1,
WDR73, ST3GAL1, BRSK1, CEBPB, CCDC157, IL1RAPL1, GNAI2, DDX21, MPRIP, PHF21A, ADRA2C, PEX2, NUDT5, SRGAP2B, NDE1, TYSND1, CRB3, SIGIRR, BAG1, LOC122455342, H3-3B, DESI1, SSUH2, ATOSA, H2AC12,
MARVELD3, MRFAP1L2, RPL37A

Decreased expression (109):
LINC02798, SHE, HYPK, AVP, MYL7, LPO, FRMPD1, SMIM10L1, DISP2, ZMYND15, LRRC32, PDCL2, EBF3, TTLL8, F7, ARSD, TMEM272, ABCC11, CCR9, TLR2, GOLGA6L4, ZNF98, GIP, BTK, DUSP15,
FNDC7, TNFSF13, FBLN7, RSPH10B2, PCDHGA1, CHRNA6, NFATC1, LMOD2, SMPD3, TMED6, MOG, TTC22, EPHA10, CPN2, ITGAL, NRK, NAT2, EMC3, FBXO36, DCTN3, PM20D1, GABRB1, C1orf167, COL28A1, PELI3,
NAALADL2, B4GALT6, MAP6D1, FXYD1, PLCH1, ZNF572, LRRC20, CLMN, PRH1-TAS2R14, ERBB4, KIT, ADCY1, KMT2D, MRPL28, PHKA2, FABP7, ZMYM3, NPHP4, POC1A, DLL3, PDF, PROKR1, YY2, NKD2, CMKLR2,
LARP7, STK31, MANSC1, TMEM200B, AARS2, LOX, TRNT1, MTERF2, FZD9, CRYAB, ZYX, ZNF133, GLYCTK, DDX19A, SHLD3, RAMP3, SAP25, ALDH1L2, OLFM3, TIGD2, FXR2, RAPGEF6, PAXBP1, ABCB8, CASD1,
ATP1B2, USP46, TMCC1, MRPL16, UBXN1, MMAB, RIN2, XPNPEP3, MAP9
